Organism: Homo sapiens
Source: Enrichr library MCF7 Perturbations from GEO
Set type: genes differentially expressed in MCF7 cells after a perturbation
Resource: http://www.ncbi.nlm.nih.gov/geo/

Up-regulated or higher (286):
SUPT16H F12 TPI1 VDAC1 RXYLT1 PYGL RPS15A PTMA PAICS MRGBP TAGLN2 TXN HYPK DDX21 PFDN5 THBS1 RPL13A CFL1 RPL23AP64 IRS1 EIF3K PSMC5 PPA1 RPS24 RPS4X
PFKP YWHAQ KRT8 SNRPB2 MARCKSL1 PPIB RPL36 RPSA SLC25A39 PFKFB4 RPS3 NCOR2 CCT8 S100P HACD4 SSU72 PMEPA1 GSPT1 NACA4P ERAP2 NXT1 FAU DYNLL1 LDHA UTP4
GAPDH C1QBP SOX9 PHB1 S100A10 ZFP36L1 XTBD1 GAL RN7SL1 MRPS6 RPL19 USP49 ORC6 MTSS1 RPL14 BAMBI CIB1 GLRX5 RPS28 PSMB2 MT1A RPS16 ALKBH5 SRPRB PTGES2
RSL1D1 MCTS1 EEF2K EIF4A1 BOP1 PSMG1 RRS1 RND3 PGAM1 CRABP2 DCTPP1 EEF1G NOP16 NPM3 CYC1 NOP56 PPP1R14B SRSF9 HES1 RPS21 ANXA2P1 MRPL36 DDX18 BTF3 IL13RA1
CENPB LAD1 HES4 SNRPF PSMD6 PTDSS1 TMEM267 RPLP2 POLR1C RPS12 CHCHD2 SNORD36A TRIM37 SDC1 BHLHE40 IER5 GATAD2A SRM BMP7 RPS13 AK2 ARMC10 PYURF CHCHD4 HNRNPAB
WASHC5 TMEM160 LYAR TFRC SRSF6 RPP40 CDK4 ID3 ATP5F1B ID2 SLIRP NOP10 MRPL41 IRX3 PRICKLE4 POLE3 ENO1 RPL4 NOTCH3 NT5C3A SLC7A5 TMEM109 APEX1 SRSF2 MTCH1
RPL27 RPL6 RPL7 MYC PTRH2 RABEPK FTL HACD2 GARS1 DKC1 TIMM23 NDUFS5 BCAP31 TMEM147 DNAJC8 NDUFAF2 IMP4 RPL11 RPS17 RPL5 EEF1B2 PFKFB3 SAT1 BOLA2 CISD1
SSR4 SERPINA3 DNLZ ANXA2 EIF3B MDH2 IMP3 PUM3 TUBA1A MRPL15 PWP1 KPNA2 IFT38 LYPD6B LYPD1 SCUBE2 RPS27A DNAJA1 RANBP1 ELP2 NOLC1 MRPL21 DARS1 SUMO3 AHSA1
YBX3 AIMP2 EPAS1 RPLP1 PSMB7 HIF1A EIF4H JTB CCT6A2P EIF3G PRMT6 RPL38 CELSR2 NOL7 MRPL17 KRT19 MRPS2 COX7C IMPDH2 LAPTM4A NELFCD PABPN1 DDX51 SNRPA1 TOMM40
NDUFB2 MARCKS ITGB5 NAA10 MRPS17 HSPA1A TUFT1 GMNN PTGES3 KRT13 RPS11 NOL11 DIMT1 EMC4 GALK1 HSPA1B PLOD1 CHCHD10 PDCD4 TRAPPC4 ATP1B1 JUP CSE1L RPL39 TOMM7
IFNGR1 HSPE1 NUCLEOLIN ZNF430 SLC5A6 PA2G4 SQLE NEDD8 CMSS1 NLRP8 MT1X NME1 VMP1 RPS7 SEC61G NHP2 RPL35 FBL LITAF USP3 BANF1 CCND1 ATP1A1 HSPA8 ADM
RPF2 POLR2H HSPB1 NFE2L3 KRT81 SRSF1 TUBA1C EIF3M GRPEL1 TFF1 EBNA1BP2

Down-regulated or lower (314):
TMEM106C, CDC42EP4, COX6C, PLIN3, COPB1, GATA3, VEZF1, RNASET2, CEBPB, RPL18A, CARHSP1, LRATD2, ETFA, PI4KA, ECH1, ATP6V1A, LRRC26, UGCG, CKS2, IGF2R, SLC38A1, RPS2, WBP2, EGLN2, ATP6AP1,
RPL30, XBP1, GMFB, AP2S1, GUCD1, TUBA1B, PRC1, LY6E, SCNN1A, FAM120A, HEXB, RPS5, RPS19, CIRBP, HSP90AA1, IRF2BPL, NUDT14, COBLL1, MYB, CD24, TSPAN13, SNRPD2, CALM1, AKR1D1, EEF2,
NQO1, TPD52L1, DCTN2, AKR1C3, PFN1, JARID2, CAV1, DHCR7, SRRT, PSMA4, PDCD7, ISOC1, CCDC6, CUEDC1, KYNU, ARPC1B, CD81, AARS1, PRSS8, HSP90B1, JUND, SCD, JMJD8, VPS29, NECAB1,
EEF1A1, KHDRBS1, TBX2, MMADHC, RPA3, MIF, ADCY1, LILRB3, H1-0, MLPH, ESYT1, UBB, RACK1, PSAP, COMT, ALDOA, SYTL2, SLC44A4, LCN2, H2BC5, SPCS1, TOP2B, PCP4, CCNI, COXFA4,
FOXO3, ZDHHC7, ROMO1, GFRA1, RPS15, MYO1B, YWHAZ, MCM6, G6PD, FOXA1, MUC1, RAB40C, NDUFS3, SLC16A3, SPINT2, RPL27A, FAF2, NT5C2, TCEAL3, AKR1C2, PRR15L, KLK6, RUSC1, EEIG1, DDX5,
SLC38A2, RPS14, STARD10, SH3GLB2, B2M, SHCBP1, HMGN2, ESR1, TMED3, IDH1, EVL, ATP5F1EP2, ZFP36, TMEM64, TOP2A, LASP1, LGALS1, H2BC12, LOC729603, FDFT1, TBC1D9, PAPSS2, AIRE, SLC25A5, SQSTM1,
CA12, COX7A2, H2AC18, FASN, H2AZ1, IL18, CLIC1, COX5A, H2AC20, MYO5C, SMIM14, NCSTN, BASP1, ZNF428, ELF1, GPR137, FBP1, GABPB2, MSH3, SPPL2A, TFF3, PLAAT3, LAMP1, CDH1, GID8,
UBE2M, TOB1, CLIC3, NBPF9, NUCB1, NBPF10, GDF15, PTPRF, LAMTOR1, LXN, TSKU, RAB17, ANKRD33, PRRT3, CAPN1, RPL8, TMEM59, CTNNA1, BTG1, PTTG1, MYL12B, PCBP1, MSRB2, TFAP2C, MAPK3,
HECTD1, RPS29, GLA, UBA52, MYL6, TENT5A, LDLR, TMBIM4, PNPT1, COX4I1, CTDSP2, WDR6, SEPTIN9, DAZAP2, LAMA5, NMD3, ARPC1A, TCAF1, WFS1, GNS, XPO1, IDH2, FKTN, AKT1, GLTP,
CLDN3, HMGB2, PSMA6, TMEM179B, SCRN1, HMGN1, MYOF, HINT1, DDT, SPDEF, UGDH, DNMT1, NRCAM, RPA1, LYN, CALM3, THOC7, SRP9, DHRS4, NR2F2, CHURC1, PRSS23, HMGCS1, INF2, PPM1D,
TM7SF2, INIP, RPL24, PRR13, DCPH1, RPS6KB2, KPNB1, COMMD3, DOP1B, PHLDA1, EIF4A2, EEF1A2, CCR6, NET1, FOXC1, TACSTD2, SLC44A2, BAG3, YWHAB, TCF25, NDUFB11, TMSB10, MXD4, MRPL37, NCOA4,
ULK1, PCLAF, CTSD, H2AJ, RRM1, RPS6, CAB39, SEMA3C, RBM14, APPBP2, CXXC5, ALPP, ACTB, GPX4, H4C3, TRMT5, ATOSA, GSE1, PPP1R3C, YWHAH, HNRNPA2B1, PIEZO1, NDUFA3, UBC, H3-3A,
COX8A, ACTG1, PSMB6, BSCL2, RPL18, PGD, EZR, CA2, OAZ1, RAB31, VAMP8, SEM1, RAB5B, RPL7L1

Gene list: 1 μg/ml DLL4-FC, 6 GSE36051 mcf7:428
Study: GSE36051
